Cell-essential genes in Ba/F3 (part 1 of 2)
Mus musculus, BioGRID ORCS

Cells: Ba/F3 (Pre-B-Lymphocyte Cell Line)
Setup: Timecourse, 14 Doublings
Phenotype: cell proliferation
Library: Mouse Two Plasmid Activity-Optimized CRISPR Knockout Library (CRISPRn, knockout, Cas9)
Format: Pool, negative selection
Genes scored: 18987
Analysis: Log2 Fold Change (L2FC)
Hit criterion: Score.1 (CRISPR Score (CS)) < -1.0
Study: Wang T (2017), PMID 28162770

Hits (4755):
Gapdh, Anapc11, Rps13, Fbl, Rps5, Sumo2, Rpl7, Rpe, Psmc5, Cct3, Magoh, Rpl8, Psma2, Rpl23, Wdr43, Rrm1, Dctn5, Prelid3b, Psma4, Vps29, Orc5, Eef2, Rps19, Ldha, Sf3a2,
Atp6v1a, Rpl32, Tuba1b, Rps29, Rps4x, Rpl15, Psmb6, Ddx27, Tkt, Heatr1, Gmppb, Wdr46, Rpl36, Eif3i, Plk4, Supt16, Rpl10a, Rpl4, Rpl6, Rps23, Las1l, Potefam3a, Uba52, Utp15, Pelo,
Mthfd1, Cbfb, Paics, Wdr82, Icmt, Psmb7, Snrnp200, Psmb4, Rad51, Psmc4, Cdk1, Psma3, Ppp6c, Fcf1, Rps11, Rps16, Nars2, Nat10, Rpl9, Coasy, Pcna, Psma7, Ppcdc, Dhps, Psmb2,
Ddx18, Xpo1, Rps28, Hspa5, Nol11, Rpl35, Rps15a, Dph6, Utp23, Rps3, Uhrf1, Eftud2, Nelfb, Ppat, Rpl13, Tubb5, Rpl10, Supv3l1, Hspe1, Pgd, Wdr36, Dtymk, Hnrnpu, Gart, Polr2e,
Pcyt2, Rpl34, Rpl34-ps1, Ddx55, Rpl27a, Lsm7, Trmu, Polr2l, Gfpt1, Ipo11, Rps17, Eif6, Rpl18, Rps20, Eif4a1, Rpl5, Rpl11, Ddx49, Ppan, Eef1a1, Mars2, Rpp21, Ppp2r1a, Pak1ip1, Cpsf3,
Kin, Banf1, Rpl26, Rps24, Psmd11, Polr3b, Clp1, Cox20, Aurkb, Rfc3, Phb2, Pmvk, Mbtps1, Ube2l3, H3c4, Vps28, Snrpe, Atad3a, Rpl35a, Arl2, Rpl23a, Psmc1, Tubgcp2, Bcl2, Sap30bp,
Nubp1, Polr1c, Rps7, Sars1, Ncbp1, Rngtt, Bud23, Nsmce1, Trmt112, Slc38a2, Dohh, Gtf2b, Adsl, Shoc2, Rps14, Wdr75, H3c7, Xab2, Pfdn2, Rps26, Ddx56, Sptlc2, Hspa8, Hspd1, Csprs,
Pnpt1, Mettl16, Dbr1, Kars1, Polr2h, Gmps, Cct6a, Rps6ka1, Rpl3, Polr2a, Gm14322, Rbm8a, Rps6, Uba1, Ubl5, Umps, Potefam3b, Myc, Ten1, Alg2, Sf3a3, Polr3a, Atp6v0c, Tbca, Cfl1,
Shq1, Sephs2, Ctps1, Psmd4, Bcs1l, Smu1, Rps2, Rpl13a, Chek1, Tbl3, Atr, Cct7, Pgam1, H3c3, Rack1, Tars1, Cad, Cct8, Arpc4, Tcp1, Timm23, Rpl19, Vars1, Rpl22l1, Rpl7a,
Abcb7, Pars2, Dync1h1, Qars1, Wdr1, Mars1, Tubd1, Snu13, Dhfr, Mastl, Cops4, Taf1a, Naa15, Med20, Wdr12, Nme6, Sars2, Erh, Yars2, Rps27l, Dhodh, Nle1, Ccnk, Rsl24d1, Prc1,
Ccnt1, Rps15, Fau, G6pdx, Urm1, Polr2b, Snrpf, Iscu, Rpl37a, Supt5, Ube2n, Aldoa, Thg1l, Guk1, Dcaf13, Ercc2, Scd2, Twnk, Plk1, Birc5, Ddb1, Sod1, Cct5, Prpf8, Lars2,
Lamtor2, Ahcy, Psmd2, Rps8, Fars2, Nop56, Rpsa, Pwp2, Dhx37, Smc6, Ran, Ggps1, Dnm1l, Wdr5, Naa25, Ppcs, Nutf2, Lmo2, Rcl1, H3c6, Hars1, Nudcd3, Mcm7, Sec61a1, Hemk2,
Glrx5, Utp6, Gins2, Nol6, Ncbp2, Chordc1, Ddx41, Psmb3, Dpagt1, Kdsr, Lsm6, Dut, Gss, Cpsf2, Dph3, Psmc6, Zc3h18, Afg2b, Rpl27, Cct2, Pes1, Pfn1, Alg1, Cse1l, Srsf1,
Gfm2, Supt6, Chmp6, Polr2g, Rpf2, Atic, Cct4, Exosc4, Mrpl28, Ppp4c, Dld, Pdcd2l, Bud31, H2ac11, Med23, Bub3, Eif2b1, Dnm2, Rcc1l, Vps25, Sh3gl1, Nxf1, Nip7, Polr1b, Eif4a3,
Impdh2, Rps9, Usp32, Sec13, Rars2, Nuf2, Psmd7, Pgk1, Rps27a, Napa, Orc4, Ppp2ca, Aars2, Exosc6, Vps45, Etf1, Kri1, Usp5, Ruvbl2, Eif2s1, Prpf6, Hinfp, Dnajc2, Sf3a1, Espl1,
Snapc5, Gtf3c5, Imp3, U2af1, Aars1, Sf3b3, Ube2g2, H3c1, Trrap, Wars2, Gclc, Utp4, Nelfcd, Mcm3, Rpl28, Polr3k, Cdipt, Sco2, Tpt1, Hgs, Pfas, Zmynd8, Phf5a, Kat8, Mau2,
Oxsm, Gale, Abt1, Eif2s3x, Dhdds, Noc2l, Mtor, Ctu1, Cox7c, Rpl18a, Cdc73, Rfk, Psma5, Rptor, Usp39, Uqcr10, Usp8, Myb, Dusp5, Tut1, Cebpz, Kpnb1, Elof1, Aasdhppt, Mrpl20,
Ube2i, Gpn2, Speer4a2, Bap1, Mfap1b, Mfap1a, Ints9, Isca1, Spout1, Uxt, Nampt, Qrsl1, Elp6, Vmp1, Hnrnpk, Ngdn, Tuba1a, Gpi1, Nmd3, Med12, Hdac3, Atp6ap2, Taf1c, Setdb1, Imp4,
Zpr1, Med16, Mvd, Yeats4, Dkc1, Rpl37, Pds5a, Derl2, Prelid1, Ankrd11, Yrdc, Elp3, Rnf40, Abce1, Pgm3, Eif1ad, Hsd17b10, Rnaseh2a, Gpn3, Tnpo3, Haus6, Nubp2, Rfc5, Hif1an, Mrpl23,
Srp14, H2ac8, Chmp4b, Eprs1, Cycs, H3c13, Exosc7, Rplp1, Ak2, Eif1a, Ptma, Phb1, Preb, Atp5f1a, Ppp2r3c, Rbm19, Sfi1, Rpl24, Nup160, Rasa2, Smc2, Srsf2, Dhx29, Cdc16, Mios,
Ddx47, Sf3b2, Pop7, Actl6a, Ccna2, Iars1, Hspa9, Rps27, Rps27rt, Pcid2, Prpf38b, Psmd13, Cnot3, Ccnd3, Fh1, Ppp1cb, Mtg1, Tufm, Kif18b, Get3, Mrps27, Aurka, H2bc11, Gatb, Fntb,
Potefam3e, Ugp2, Eif2b5, Hmgcs1, Myl12b, H4c4, Farsa, Rps25, Mrpl4, Mtif2, Iars2, Cdk9, Ddx54, Tyms, Ppa1, Eif5a, Gtf2h3, Cdin1, H3c2, Mdm2, Sepsecs, Mrpl52, Hnrnpc, Rrn3, Tubgcp3,
C1d, Tbcc, Wdr55, Cars2, Nedd8, Nop9, Wee1, Sf3b4, Defa23, Txnl4a, Defa31, Mrpl43, Prmt1, Cenpo, Eno1b, Eno1, Scfd1, Prpf4, Tuba1c, Brix1, Gabpb1, Uba2, Gemin5, Rps10, Pole2,
Mad2l1, Speer4a3, Atp6ap1, Ago2, Exosc5, Prmt5, Sdha, Psmd6, Vcp, Med24, Mvk, Bop1, Psmd1, Snrpd3, H3c14, H3c15, Eif2b3, Cds2, Gtf3c3, Rint1, Ciao3, Ak6, Ncapd2, Nop2, Rce1,
Eif2b4, Mak16, Med18, Sdhb, Orc3, Mrpl41, Rpl32l, Rpl7l1, Thoc3, Cfap20, Mad2l2, Snrpg, Lrr1, Psmd14, Pole, Polr1a, Med8, Pcyt1a, Rabggta, Dhx8, Ubp1, Sp110, Scap, Rpl37rt, Aco2,
Rpl14, Nudt21, Cdk6, Utp25, Rabggtb, Mocs3, Rbbp4, Sf3b6, Tfrc, Hscb, Rae1, Dynlrb1, Pafah1b1, Nfs1, Rad1, Rbx1, Polr2f, Polr1h, Zbtb8os, Wdr48, Zfp980, Rpl31, Hspa14, Sap18b, Sap18,
H2ac13, Stil, Tma16, Polr2j, Smc3, Sf3b1, H3c11, Snrpd1, Rpl12, Eif2b2, Atp6v1b2, Cdc123, H4c6, Ints14, Lamtor1, Gtf2f2, Pop1, Dnajc17, Chaf1b, Nars1, Sdad1, Smc1a, Ptpn23, Ciao1, Uqcrb,
Ddx21, Lsm4, Sbno1, Cstf1, Taf13, Urb2, Ears2, Ints7, Spc24, Adat2, Rtcb, Ogt, Golga7, Exosc2, Pgls, Psmc3, Snrnp25, Ddx46, Suds3, Dcaf1, Xrn2, Sf3b5, Fdx2, Snrnp40, Snf8,
Trmt61a, Gm1979, Pnkp, Ebna1bp2, Ssu72, Eif4e, Mat2a, Trub2, Crcp, Rangap1, Pik3r5, Ciao2b, Tfb1m, Prrc2a, Wdr74, Actr6, Vps52, Dctn6, Chaf1a, Gm15107, Emc1, Cltc, Poc1a, Ttc4, Tpi1,
Gnb2, Atp6v1e1, Slc35b1, Ss18l2, Atp5f1b, Sinhcaf, H2bc13, Ndor1, H3c10, Pkmyt1, Dcaf7, Donson, Tinf2, Ppa2, Puf60, Pmpca, Mob4, Elac2, Cdc27, Pam16, Cherp, Crnkl1, Cdt1, Nop16, Tefm,
Mcmbp, Gtf2h2, Rbbp6, Trappc5, Cenpl, Mrpl39, Tex10, Rps21, Bub1b, Ykt6, Tonsl, Pdxk, Wdr33, Nsmce3, Naa20, Uba3, Mettl14, Ruvbl1, Txnl4b, Polr1f, H4c12, Bysl, Cox10, Ppil4, Ccnq,
Ndc80, Pot1b, Pelp1, Trim28, Ccnh, Mrpl3, Hbs1l, Afg2a, Prpf3, Mcm4, Eefsec, Runx3, LTO1, Rcc1, Cog7, Mcm2, Cdc37, Mrps33, Aatf, Ufd1, Nol9, Fdxr, Pola2, Psmd12, Lsm10,
Dis3, Ctc1, Ripk1, Dap3, Psma1, Tsr2, Taf2, Rprd1b, Mrps12, Znhit2, Pet117, A730008H23Rik, Cbx3, Tamm41, Gtf2a2, Smarcd1, Ftsj3, Mbtps2, Ppp1r8, Pik3r4, Prpf31, Nsun4, Shmt2, Prim1, Rrp9,
Rplp0, Eef1e1, Ndufab1, Mrpl40, Mrpl34, Timm50, Polr2c, Psmc2, Capzb, Tomm40, Ldb1, Dhx15, Pdcd2, Lipt2, Rragc, Rpa3, Fen1, Cox4i1, Mcrs1, Ints1, Dad1, Atp6v0b, Dph5, Prpf19, Nhp2,
Zbtb11, Mrps14, Polr3h, Nipbl, Zfp600, Elp1, Fbxo5, Ndufa1, Urb1, Snapc4, Dhx33, Slc7a5, Rpusd4, Airim, H3c8, Pold2, Gfm1, Speer4e1, Cdan1, Gtf3c1, Spi1, Exosc8, Htatsf1, Rpn2, Egln1,
Mrpl57, Fbxl5, H2ac15, Thoc2, Gm9758, Ipo13, Prorp, Atp6v1d, Mrps6, Cept1, Vhl, Triap1, Ap2s1, Zfp984, Trappc1, Cdk7, Slc16a1, Racgap1, Mrpl17, Slc25a51, Sae1, Zfp998, Pgs1, Lamtor3, Nxt1,
Lsm11, Wdr18, Dlst, Timeless, Nsa2, Dna2, Polr2i, Psmg3, Mtpap, Pdpk1, Brf1, Alg14, Exoc7, Ssrp1, Smad7, Uqcc1, Hus1, Mrpl33, Braf, Copz1, Prdm4, Zcchc8, Mis18a, Gtpbp4, Cops3,
Tmem41b, H4c17, Gemin6, Ptpa, Vars2, Polg2, Nsf, Rps23rg1, Polrmt, Med11, Mrpl37, Atpaf2, Anapc2, Wdr83, Hsd17b12, Rttn, Idh3a, Ppp1r10, Nop58, Sptlc1, Srbd1, Pmpcb, Coq6, Ddx6, Cox19,
Gpn1, Hars2, Chd4, Ints2, Zfp268, Fam50a, Cmtr1, Gbf1, Wdr3, Nelfa, Cdc45, Lsg1, Nup85, Cul2, Ssb, Exoc8, Eif5b, Ppp1r2, Xrcc3, Mrpl12, Oxsr1, Sart1, Ube3d, Cars1, Ddx11,
Pcf11, Cenpi, Rrp12, Med25, Rad9a, Dhx36, Psmb1, Coa5, Gfer, Slc25a3, H4c11, Pabpc1, Bub1, Slc25a26, Becn1, Snrpa1, Aip, Actb, H2bc7, Kti12, Atp2b1, Dph1, Kmt5a, Srsf3, Gnl3,
Vps16, Sacm1l, Rpl29, Pold3, Mrpl13, Efl1, Gnb1, Mrpl10, Dync1i2, Dnajc11, Ndufs5, Coq4, Smg5, Cox17, Pggt1b, Rnaseh2b, Eif1, Mrpl47, Telo2, Haus7, Lias, Chmp2a, Nrf1, Gcn1, Cmtr2,
Gins1, Txn1, H2bc6, Srp54a, Rpap1, Raf1, Polr1d, Parn, Trmt6, Ubtf, Skic8, Mcm5, Emg1, Rab6a, Psma6, Eif2s2, Romo1, Tsfm, Mrpl15, Dimt1, Rft1, Med26, Snw1, Mrps16, Tardbp,
Gnb1l, Exosc3, Vps35, Top3a, Pdrg1, Eny2, Sass6, Max, Kdm1a, Myh9, Ube2d3, Ska2, Letm1, Get1, Nvl, Spc25, Osgep, Fpgs, Gins3, Rnasek, Gtf3c2, Bccip, Cyc1, Cmip, Dhx9,
Dars2, Ctu2, Csnk1a1, Vps11, Tomm22, Mrps21, Mrpl38, Ogdh, Thap11, Slc7a6os, Dctn1, Tars2, Vma21, Top1, Wdr77, Zfp985, Wbp11, Rnpc3, Nup107, Gm5797, Mdm4, Xpo5, Grwd1, Kif20a, Cactin,
Tprkb, Coa7, Rpp14, Gtf3c4, Rfc2, Rpia, Mtrex, Adat3, Sfpq, Pot1a, Nudc, Ddx20, Elob, Rpf1, Ddx24, Setd1a, H2bc15, Ist1, Tsg101, Mipep, Tomm20, Haus1, Zfp592, Terf2, Rpain,
Mcat, Nifk, H2ac6, Rps3a1, Mcm3ap, Ddx51, Mdn1, Rad50, Ccnb1, Ubr5, Tubg1, Ints5, Brap, Paf1, Acly, Pi4kb, Med30, Acin1, Ddx52, Mecr, Ncapg, Mrpl14, Ddi2, Rpap3, Cog2,
Trmt10c, Sco1, Ap1m1, Stk11, Med22, Cdca8, Nsd3, Eif5, Ppil1, Igbp1, Sf1, Ints11, Vezt, Phax, Rpa1, Rad51c, Atp5f1c, Arpc3, Oga, Lipt1, H4c14, Fbxo3, Lonp1, Sbds, Acaca,
Irf2bp2, Ndufs2, Pim1, Cops5, Sptssa, Nsl1, Exosc1, Kif11, Sp140, Riok1, Mms22l, Utp3, Krr1, Pno1, Nup205, Nol10, Ndufv1, Cox5a, Kif14, Ints8, Zfp335, Actr3, Virma, Ybey, Cbfa2t3,
Fdps, Ep300, Wdr25, 2310011J03Rik, Ppp1ca, Rfc4, Cox15, Skic2, Pold1, Eif1ad8, Mrps35, Rpl38, Uso1, Nup43, Mup6, Mrpl2, Ctnnbl1, Cenpn, Aifm1, Ing3, Pcbp1, Api5, Med14, Wdr24, Ddx1,
Polr3e, Actr10, Atp5mg, Atp5mf, Rtf1, Usp7, Cflar, Cpsf6, Rrp36, Cdc23, Ttc27, Rad51d, Copb1, Rplp2, Rad17, Haus2, Ddost, Tango6, Mrps25, Efs, Atp5pb, Gtf2e1, Trpm7, Stx4a, Isg20l2,
Rpl36a, Lig4, Dtl, Hmgcr, Gm7609, Ddx10, Mrpl11, Ttk, Usp16, Msto1, Ppil2, Mms19, Seh1l, Gphr, Unc45a, Hjurp, Tfdp1, Cops6, Rrm2, Exosc10, Mrpl53, Iba57, Slc35a2, Naa38, Brf2,
Mis12, Cep120, Smarca5, Tedc1, Arpc2, Rpp30, Dcps, Dhx35, Tcstv3, Esrra, Dhx30, Uqcrq, Chmp3, Mettl3, Aqr, Top2a, Micos10, Copa, Cdc6, Sp140l2, Uqcrc2, Erich6, Eloc, Actr2, Med6,
Ep400, Hmgb2, Ccdc12, Brd4, Gnl2, Tbcd, Ticrr, Srp9, Thoc5, Mllt1, Srsf7, Anapc4, Tmx2, Ankle2, Cox7b, Edrf1, Srp72, Phf12, Card10, Tbce, Snapc1, Trnt1, Mre11a, Rbm39, Sin3a,
Ess2, Nploc4, Rraga, Gabpa, Timm29, Orc2, Ptcd1, Noc4l, Yars1, Pop5, Snrnp70, Ppia, Prpf40a, Zbtb17, Msl3, Mrpl54, Plrg1, Btbd35f10, Emc3, Slc39a7, Cap1, Gm17019, Ramac, Ddx5, Sdhc,
Timm13, Tti1, Pola1, Nasp, Med1, Wdhd1, Flad1, Mrpl46, Lsm3, Mcts1, Emc8, Mrpl49, Mad1l1, Farsb, Fzr1, Rac1, Ythdc1, Cenpm, Tipin, Get4, Smc5, H2ac22, H4c18, Lsm2, Dolk,
Rars1, H2bc8, Rex2, Nrde2, Dpy30, Psmg4, Nop10, Dmac2, Ssbp1, Rrp1, Nup133, Rpl31-ps12, Pals2, Dyrk1a, Tada1, Cox6b1, Hnrnpf, Exoc1, Tfap4, Gatc, Scgb1b20, Ints4, Med10, Hcfc1, Thoc6,
Pnn, Ell, Terf1, Ireb2, Gigyf2, Ilf2, Tnpo1, Yae1d1, Psmd3, Sart3, Rpp38, Flcn, Mcm6, Exoc2, Gata2, Ipo7, Cenpk, Ddx23, 4930567H17Rik, Pwp1, Mbd6, Pdcd6ip, Mrps2, Tube1, Rps18,
Rnmt, Srrt, Gm10439, Taf3, Rhoa, Pcnp, Dgcr8, Mrpl51, Trappc3, Ndufa2, E2f4, Zcchc9, Atp1b3, U2af2, Ube2v2, Mrps22, Hectd1, Mrps30, Ctcf, Oip5, Luc7l3, Snrpc, Pik3cg, Eif3d, Ndufs7,
Cd2bp2, Tsen2, Uri1, Ube2c, Zc3h10, Etv5, Znhit1, Rtf2, Rpp40, Ehmt2, Cfap298, Ppp1r7, Edc4, Ippk, Thap12, Mrps7, Timm22, Tada2a, Fbxw11, Uqcrc1, Myl12a, Aar2, Chchd4, Ppie, Foxg1,
Rbmx2, Cenpa, Ect2, Mthfd2, Prr12, Rad54l2, Mtg2, Ipmk, Speer4d, Cinp, Tsen54, Rbsn, Numa1, Pus3, H2ac7, Gins4, Mrps24, Wars1, Csnk2b, Pa2g4, Atp6v1f, Utp18, Osbp, Spdl1, Mrpl21,
Esco2, Srp19, Creld1, Pisd, Tmed2, 4930503E14Rik, Upf1, Lig1, Mrps28, Dr1, Otud5, Ncaph, Snrpd2, Atp5f1d, Ndufs8, Rmp64, Huwe1, Slc25a32, Cog4, Arcn1, 9030624G23Rik, Lin52, Prpf38a, Rbm22, Elp5,
Exoc3, H2ax, Tubgcp5, Gemin4, Ndufa8, Mtbp, Mrps34, Fkbpl, Copb2, Sel1l, Anapc10, Acd, Recql4, Strap, Ddx3x, Cops2, Mrps18a, Gnl3l, Lin9, Gtf2h1, Anapc5, Vbp1, Yeats2, Tbrg4, Topbp1,
Nup214, Speer4b, Tbcb, Med19, Hypk, Cwf19l2, Polr3c, Ptcd3, Rrs1, Vmn1r253, Vmn1r243, Mrpl48, Eif3b, Pmf1, Eif4g1, Mnat1, Abhd17a, H2ac24, H2ac23, Fasn, Anapc13, Mrps5, Rsl1d1, Polr3gl, Srd5a3,
Mterf4, Gemin8, Ehmt1, Srrm1, Ltv1, Nfya, Rps12, Rnf4, Nkap, Sirt6, Nras, Ppp2r2a, Srp54c, Sdhd, Slc25a1, Rbm28, Supt4a, Lamtor4, Eif4g2, Wapl, Srp68, Srrd, Ccnc, Gemin2, Anapc1,
Prkar1a, Uqcc2, Atp6v0d1, Gnpnat1, Dph2, Cox11, Cdk11b, Psenen, Polr2d, Ubr4, Traf2, Taf8, Orc1, Ric1, Mrps31, Zmat5, Cox6c, Azin1, Snapc2, Ctr9, Zfp1006, Pptc7, Oxa1l, Coa6, Gak,
H2ac10, Nrbp1, Ndufb9, Lsm5, Tcstv4, Gml2, Mrpl45, Pdap1, Haus5, H2bc9, Atp6v1g1, Gse1, Pstk, Optn, Ankrd49, Stx18, Itsn2, Gars1, Nmt1, Nsmce2, Ttc1, Slc20a1, Ubb, Naa35, Mrpl32,
Rpl36al, Cenpu, Dctn2, Pabpn1, Trir, Alyreffm4, Alyreffm9, Naa50, Uba6, Emc6, Rgp1, Polr3d, Xrcc2, Yju2, Polq, Trim41, Fadd, Pdcd11, H4c8, Mcl1, Aen, Skp1, Adgrb2, Gm904, Atp5f1e,
Sde2, Mrpl22, Kmt2e, Mrps15, Anapc15, Stn1, Szrd1, Ndufb4, Gtf2h4, Prpf18, Sem1, Rabgef1, Kat5, Kansl1, Pkm, Hlcs, Speer4e2, Dnaja3, Dctn3, Dcaf8l, Ccdc59, Toe1, Ddx19a, Eif3c, Ndrg3,
Sp140l1, Ecsit, Nus1, Gtf3c6, H2aj, Mrpl27, Exosc9, Nrip1, Nucleolin, Ccar1, Gm10408, Ik, Bms1, Vps33a, Ube2j1, Cwf19l1, Ap2m1, Mrpl42, Prim2, Cwc22, Lsm12, Kdm1b, Cdc40, Atp5me, Lcmt1,
Ssbp3, Zfp236, Septin7, Emsy, Mybbp1a, Noc3l, Tdpoz7, Tdpoz5, Zc3h4, Mphosph10, Dars1, Riok2, Eaf1, Usp36, Zwint, Rnf168, Mrpl36, Ndufaf5, Washc1, Prrc2c, Zbed4, Tap2, Atp6v1c1, Ndufc2, Ddx31,
Cox16, Rmp24, Btaf1, Zfp385c, Atp6v0e, Actr8, Hyou1, Cdk4, Tbc1d14, Rrp7a, Ubl5b, Trim33, Med21, Mtcl1, Mgat1, Arf1, Rab7, Atp1a1, Ndufa13, Flvcr1, Opa1, Arid3a, Utp11, Rbm25, Pi4ka,
Rpp25l, Rabif, Med29, Samm50, Pcnt, Crls1, Dnajc13, Fus, Nat9, Mrpl24, Akirin2, Cdca5, Ptpn7, Eipr1, Ddx28, Dnmt1, Ints15, Mrpl30, Snip1, Clns1a, Ndufb3, Tbp, Prkrip1, Nup188, Dclre1b,
Lars1, Hira, Ska3, Ncapg2, Ccnl1, Thoc7, Elavl1, Dnajc24, Srpra, Kl, H2az1, Nop53, Mis18bp1, Gtf2a1, Sprtn, Tpr, Nadk, Alg11, Mrpl44, Ndufs1, Spin2-ps1, Spin2j, Gosr1, Sys1, Troap,
Kdm6b, Mlst8, Gspt1, Ddx42, Zranb3, Gemin7, Galnt15, Wdr20, Chgb, Chd8, Dhx16, Snupn, Col4a5, Lage3, Kntc1, Ptpmt1, Ints13, Aurkaip1, U2surp, Epn1, Tra2b, Lyrm4, Nob1, Cep57, Dnttip2,
Nbas, Rtraf, Isy1, Mrpl55, Drap1, Morf4l2, Alg10, Cnot2, Rad21, Dhx38, Steep1, Obscn, Krtap20-2, Nup93, Tmem127, Med4, Bsg, Eloa, Banp, Eef1g, Me2, Ybx1, Tubgcp4, Coq5, Ikbkg,
Fip1l1, Rnf8, Tiprl, Vma22, Cenpp, Snrnp35, Pop4, Grpel1, Cyp2c67, 5031410I06Rik, Zfpm1, Eif3g, Polr1e, Tpx2, Rfc1, Cs, Ipo9, Ankrd40, Cpsf1, Eral1, Pfdn5, Med7, Mphosph6, Ccnf, Gtf2e2,
Mtrf1l, Thap1, Tmed10, Denr, Trim37, Ptbp1, Ndufa5, Senp6, Uqcrh, Ndufaf1, Ptms, Clasrp, Eif4b, Hccs, Taf15, Pprc1, Atxn10, Pias1, Exoc5, Zbtb7a, Naa30, Ctdp1, Haus8, Esf1, Gle1,
Psmb5, Nae1, Drosha, Dnaaf5, Apex2, Defa21, Taf1d, Mrpl16, Vps18, Ftl1, Cfdp1, Dicer1, Flii, Ube4b, Coa4, Washc2, H4c1, Gm3604, Gm20939, Traf6, Clpx, Pdcl3, Metap2, Fli1, Sgf29,
Mrpl18, Cdc5l, Kif23, Ewsr1, Rnaseh1, C1qbp, Ear1, Smg9, Coq8b, Hsp90b1, Erdr1x, Skic3, Usp37, Clspn, Alyref, Mrm2, Npm1, Tasp1, Mrps10, Cdc26, Zdhhc5, H2ac4, Rbmxl1, Nsrp1, Chchd2,
Iws1, Aamp, Mthfd1l, Cdc20, Zfp997, Elp2, Snapc3, Bhlhe40, Slu7, Brca2, Brd9, Ssbp4, Zbtb22, Gtf3a, Smarce1, Serbp1, Polg, Txnrd1, Pfdn6, Tcstv7a, Rnf20, Zfp971, Bptf, Map3k7, Tsen34,
Sdhaf2, Rxrb, Nr2c2ap, Lrriq1, Mybl2, Sp1, Trmt5, Rpn1, Znhit3, Speer4a1, Zfp991, Zfp992, Acad9, Dynlt1a, Mepce, Vps53, Ndufa3, Sympk, Eif3j2, Eif3j1, Wdr59, Noa1, Atp2a2, Taf1, Defa28,
Zfp781b, Smg6, Slc7a11, Cog3, Gfy, Cdk5rap2, Cox5b, Cenpw, Srfbp1, Timm10, Nufip1, Cstf3, Fnta, Xrcc5, Mbd2, Cit, Taf11, Eif4e2, Haus4, Naca, Bloc1s4, Defa26, Chd5, Strbp, Mrgbp,
Nrdc, Sap130, Bcas2, Cited2, Zscan4f, Tubb4b, Zw10, Sec22b, Atp5pd, Zc3h7a, Pik3c3, Defa37, Defa36, Lce1i, Tmem242, Zfyve28, Ttf1, Tedc2, Mrps18b, Taf6, Utp20, Cox18, Polr1g, Spin2d, Cep43,
Smarcb1, Trp53rka, Palb2, Pogz, Ndufb7, Xrcc6, Arhgef1, Brd1, Stx5a, Traip, Nbeal2, Ppm1e, Zfp932, Rpa2, Zbtb40, Uqcrfs1, Gps1, Msl1, Snap29, Nol8, Pramel37, Pramel50, Gtf2f1, Ndufb10, Med13,
Gm2042, Pds5b, Vps33b, Phlpp1, Snap23, Sugp1, Mterf3, Taf5l, Mlxipl, Cirsr, Ccdc85a, Pakap, Cks2, H2ac18, H2ac19, F8a, Sec61b, Lmnb1, Rilpl1, Ppp4r2, Kdg4, Gm5460, Prune1, Srp54b, Vps37a,
H2ac20, Myo9b, Cog8, Tead2, Ppp1r12a, Tdpoz4, Ipo5, Ndufa9, Gcsh, Smarca4, Vrk1, Eif3f, Enah, Son, Med27, Cnot4, H4c2, Nsmce4a, Foxm1, Lrpprc, Sugt1, Rbm7, Crocc, Coq3, Tsr1,
Med9, Tecr, Syf2, Atp6v1h, H2bc22, Atxn2l, Ccdc174, Snrnp27, Nup155, Slx9, Nup98, Ptar1, Ccdc182, Surf6, Smc4, Med13l, Arid1a, Srprb, Gm14326, Polr2m, Mlxip, Lin54, Tfpt, Sult2a2, Osbpl9,
Tab2, Rexo1, Rbm17, Supt4b, Fxn, Kansl3, Abl1, Nwd1, Sp2, Krtap6-5, Hydin, Syvn1, Ints3, Phc3, Rprd2, Thoc1, Ppp1r11, Mpdu1, Foxred1, Defa6, Defa24, Tle4, Gpkow, Stxbp2, Chmp5,
Defa30, Kif2c, Gfi1b, Pinx1, Hgh1, Faf2, Bcl9, Smn1, Rab5c, Xpot, Rnf31, Atp5pf, Zfp871, Ear10, Ndufaf8, Kat6a, Trappc4, Pik3r6, Birc6, Odr4, Pcdhb10, Drd3, Zfp830, Mrpl19, Pet100,
Rbm33, Vkorc1l1, Mzt2, Stt3b, Polr3f, Wdr4, Specc1, Mrps23, Snai1, Ckap5, Emc4, Abhd17b, Zfp687, Nsfl1c, Anln, Csde1, Ncapd3, Hrob, Pomp, Dynll1, Hapstr1, Cenpe, Phf1, Spcs3, Cep135,
Stip1, Mycbp2, Tomm70a, Use1, Dnaja2, Gps2, Gm14496, Rhog, Zfhx2, Leng1, Hsp90ab1, Msantd5f4, Msantd5f5, Pdcd7, Raly, Eif3a, Spr, Srpk2, Defa25, Wnk1, Ppwd1, Mzt1, Plekhg2, Dnah8, Chd3,
Arid4b, Coq7, Tfam, Unk, Gucy1a1, Myh11, Ndufb6, Atrip, Rtn4ip1, Mrpl50, Zfp652, Cip2a, Actg2, Prcc, Efr3a, Msantd5f2, Knl1, Gm3404, Rpl22, Relt, Lce1g, Med17, Wdr70, Vac14, Homez,
Mrpl9, Mroh2a, Bltp2, Hdgfl1, Ttc36, Atp5po, Cdc42bpg, Vps51, Ywhaz, Gadd45gip1, Pknox1, Zfp345, Ncaph2, Kcnq5, Dppa5a, Gm5591, Rer1, Rbis, Tcstv2a, Hirip3, Hyls1, Dnah17, Ndufb11, Zfp574, Mrps11,
Agt, Bard1, Kctd5, Zfp706, Scgb1b7, Scgb1b29, Timm44, Rpap2, Kdm5c, Shbg, Cep152, Zmat2, Tafazzin, Alg3, Cd248, Dnlz, Xirp1, Nup153, Eri1, Atp2a3, Nol7, Crtc1, Col2a1, Ndufb5, Hmgn1,
Ercc3, Wrap53, Ott, Gm15085, Ndufs3, Pole3, Sik3, Krtap10-4, Sox12, Incenp, Srf, Cd4, Mrps18c, Cdk12, H2ac25, Cand1, Alg8, Iqsec3, Zfp59, Gm6370, Ramacl, Dcp1a, Kif27, Dnah2, Fsd2,
Mrps9, Ell2, Wasf2, Fhdc1, Ywhag, Fam193b, Armc7, Med15, Bdp1, Spag5, Dynlt1c, Cyp2d12, Rac2, Slc45a4, Pdcl, Hps5, Pnisr, Vps39, Lce1h, Tal1, Rnps1, Med31, Ndufa10, Tubal3, Rad23a,
Eif4enif1, Lce3f, Col9a3, Chrna2, Bloc1s2, Yy1, Xrn1, Zbtb1, Arfrp1, Nup210, Mapk1, Pcdhb11, G6pd2, H2bc14, H4c16, Hace1, Vps41, Timm8a1, Flt3, Cep85, Strip1, Kpna2, Elp4, Ccnd2, Srsf10,
Nfyb, Itpk1, Zbtb24, Gm16451, Vmn1r240, Defa40, Cdc7, Gbp6, Nol4l, Hnrnpa0, Lad1, Zeb2, Ndufa11, Kif5a, Sox30, Cald1, Utp14a, Nedd1, Uxs1, Cd276, Lce1a2, Taf10, Bbc3, Gm5862, Cacnb3
